Organism: Homo sapiens
Source: Harmonizome dataset LINCS L1000 CMAP Chemical Perturbation Consensus Signatures
Set type: small molecule perturbation
Association: gene-small molecule associations by differential expression of gene following small molecule perturbation
Measurement: gene expression by L1000 assay

Decreased expression (1):
- BTK (Bruton tyrosine kinase)

Gene set: IND-125
